Organism: Homo sapiens
Source: Enrichr library LINCS L1000 Chem Pert
Set type: genes differentially expressed after treatment with a drug or compound
Resource: https://clue.io/

Up-regulated or higher (18):
- PTK2B (protein tyrosine kinase 2 beta)
- NR0B2 (nuclear receptor subfamily 0 group B member 2)
- NOTCH1 (notch receptor 1)
- CBFA2T2 (CBFA2/RUNX1 partner transcriptional co-repressor 2)
- HAVCR1 (hepatitis A virus cellular receptor 1)
- NR0B1 (nuclear receptor subfamily 0 group B member 1)
- TPI1 (triosephosphate isomerase 1)
- ZNHIT3 (zinc finger HIT-type containing 3)
- DICER1 (dicer 1, ribonuclease III)
- CHPT1 (choline phosphotransferase 1)
- PMEPA1 (prostate transmembrane protein, androgen induced 1)
- SMC1A (structural maintenance of chromosomes 1A)
- PBX1 (PBX homeobox 1)
- FAM149B1 (family with sequence similarity 149 member B1)
- QKI (QKI, KH domain containing RNA binding)
- ITFG2 (integrin alpha FG-GAP repeat containing 2)
- ARHGAP28 (Rho GTPase activating protein 28)
- BATF (basic leucine zipper ATF-like transcription factor)

Down-regulated or lower (60):
- PRR5 (proline rich 5)
- DSCR4 (Down syndrome critical region 4)
- AKR7A3 (aldo-keto reductase family 7 member A3)
- ABCA6 (ATP binding cassette subfamily A member 6)
- AGL (amylo-alpha-1,6-glucosidase and 4-alpha-glucanotransferase)
- EPHA3 (EPH receptor A3)
- ABCG1 (ATP binding cassette subfamily G member 1)
- DUSP4 (dual specificity phosphatase 4)
- BCAT2 (branched chain amino acid transaminase 2)
- SNHG20 (small nucleolar RNA host gene 20)
- ALDH1A3 (aldehyde dehydrogenase 1 family member A3)
- NRCAM (neuronal cell adhesion molecule)
- DHRS2 (dehydrogenase/reductase 2)
- LILRB3 (leukocyte immunoglobulin like receptor B3)
- AZI2 (5-azacytidine induced 2)
- CUL9 (cullin 9)
- ATAD2 (ATPase family AAA domain containing 2)
- F11R (F11 receptor)
- ABCA5 (ATP binding cassette subfamily A member 5)
- CENPC (centromere protein C)
- NR2E3 (nuclear receptor subfamily 2 group E member 3)
- RSRP1 (arginine and serine rich protein 1)
- RASA1 (RAS p21 protein activator 1)
- SPDL1 (spindle apparatus coiled-coil protein 1)
- DNAJC4 (DnaJ heat shock protein family (Hsp40) member C4)
- CRTC3 (CREB regulated transcription coactivator 3)
- BABAM2 (BRISC and BRCA1 A complex member 2)
- TMEM109 (transmembrane protein 109)
- CEP104 (centrosomal protein 104)
- CEP72 (centrosomal protein 72)
- ASCL3 (achaete-scute family bHLH transcription factor 3)
- DNTTIP2 (deoxynucleotidyltransferase terminal interacting protein 2)
- STX1A (syntaxin 1A)
- NR2E1 (nuclear receptor subfamily 2 group E member 1)
- ASMT (acetylserotonin O-methyltransferase)
- CD55 (CD55 molecule (Cromer blood group))
- AAK1 (AP2 associated kinase 1)
- GSTZ1 (glutathione S-transferase zeta 1)
- EIF4B (eukaryotic translation initiation factor 4B)
- GPAA1 (glycosylphosphatidylinositol anchor attachment 1)
- GHITM (growth hormone inducible transmembrane protein)
- NFIB (nuclear factor I B)
- CD53 (CD53 molecule)
- CST6 (cystatin E/M)
- CD24 (CD24 molecule)
- B9D2 (B9 domain containing 2)
- RTN2 (reticulon 2)
- ERN1 (endoplasmic reticulum to nucleus signaling 1)
- CRY2 (cryptochrome circadian regulator 2)
- RNH1 (ribonuclease/angiogenin inhibitor 1)
- GAR1 (GAR1 ribonucleoprotein)
- ATP2A3 (ATPase sarcoplasmic/endoplasmic reticulum Ca2+ transporting 3)
- AOX1 (aldehyde oxidase 1)
- HMOX1 (heme oxygenase 1)
- SGF29 (SAGA complex associated factor 29)
- AKAP13 (A-kinase anchoring protein 13)
- CD164 (CD164 molecule)
- RAI14 (retinoic acid induced 14)
- ASAH1 (N-acylsphingosine amidohydrolase 1)
- DYNLL1 (dynein light chain LC8-type 1)

Gene set: CPC014 HA1E 6H-c247-10.0
